Ranolazine_SW 1088
Homo sapiens, Harmonizome dataset Tahoe Therapeutics Tahoe 100M Perturbation Atlas

Ranolazine perturbation in SW 1088 cell line (Tahoe Therapeutics)

Set type: drug perturbation
Association: gene-drug perturbation associations by differential expression of gene following drug perturbation
Measurement: gene expression by RNA-seq

Increased expression (100):
- MT2A (metallothionein 2A)
- GAPDH (glyceraldehyde-3-phosphate dehydrogenase)
- SPARC (secreted protein acidic and cysteine rich)
- TMSB10 (thymosin beta 10)
- MT1X (metallothionein 1X)
- B2M (beta-2-microglobulin)
- NAMPT (nicotinamide phosphoribosyltransferase)
- STC1 (stanniocalcin 1)
- ERO1A (endoplasmic reticulum oxidoreductase 1 alpha)
- ATP13A3 (ATPase 13A3)
- ESYT2 (extended synaptotagmin 2)
- COL6A3 (collagen type VI alpha 3 chain)
- NDRG1 (N-myc downstream regulated 1)
- SERPINE1 (serpin family E member 1)
- ELL2 (elongation factor for RNA polymerase II 2)
- SLC2A3 (solute carrier family 2 member 3)
- ERRFI1 (ERBB receptor feedback inhibitor 1)
- FTL (ferritin light chain)
- FAM13A (family with sequence similarity 13 member A)
- CCNI (cyclin I)
- AKAP9 (A-kinase anchoring protein 9)
- PPFIBP1 (PPFIB scaffold protein 1)
- MARCHF6 (membrane associated ring-CH-type finger 6)
- ZNF395 (zinc finger protein 395)
- ADM (adrenomedullin)
- RICTOR (RPTOR independent companion of MTOR complex 2)
- UGCG (UDP-glucose ceramide glucosyltransferase)
- P4HA1 (prolyl 4-hydroxylase subunit alpha 1)
- ARRDC3 (arrestin domain containing 3)
- RPS21 (ribosomal protein S21)
- MMAB (metabolism of cobalamin associated B)
- EIF1 (eukaryotic translation initiation factor 1)
- SF3B1 (splicing factor 3b subunit 1)
- PTN (pleiotrophin)
- AKAP13 (A-kinase anchoring protein 13)
- CDK7 (cyclin dependent kinase 7)
- ITGB1 (integrin subunit beta 1)
- SDC4 (syndecan 4)
- LGALS3 (galectin 3)
- NEDD4L (NEDD4 like E3 ubiquitin protein ligase)
- ZNF292 (zinc finger protein 292)
- IGF2 (insulin like growth factor 2)
- S100A10 (S100 calcium binding protein A10)
- LOC112694756 (uncharaterized LOC112694756)
- CLEC1B (C-type lectin domain family 1 member B)
- KMT2E (lysine methyltransferase 2E (inactive))
- IKBIP (IKBKB interacting protein)
- SUCO (SUN domain containing ossification factor)
- LMAN1 (lectin, mannose binding 1)
- WSB1 (WD repeat and SOCS box containing 1)
- ARHGAP12 (Rho GTPase activating protein 12)
- RASA2 (RAS p21 protein activator 2)
- RPL28 (ribosomal protein L28)
- RLF (RLF zinc finger)
- RNF145 (ring finger protein 145)
- ELP2 (elongator acetyltransferase complex subunit 2)
- RNF24 (ring finger protein 24)
- FHIP1A (FHF complex subunit HOOK interacting protein 1A)
- LGALS1 (galectin 1)
- WDR26 (WD repeat domain 26)
- USP3 (ubiquitin specific peptidase 3)
- DKK3 (dickkopf Wnt signaling pathway inhibitor 3)
- RBPJ (recombination signal binding protein for immunoglobulin kappa J region)
- PHLDA1 (pleckstrin homology like domain family A member 1)
- PRRC1 (proline rich coiled-coil 1)
- ZCCHC7 (zinc finger CCHC-type containing 7)
- UBC (ubiquitin C)
- RAB8B (RAB8B, member RAS oncogene family)
- PLAUR (plasminogen activator, urokinase receptor)
- SRRM2 (serine/arginine repetitive matrix 2)
- RTN4 (reticulon 4)
- COG6 (component of oligomeric golgi complex 6)
- NFAT5 (nuclear factor of activated T cells 5)
- TNKS (tankyrase)
- CIRSR (corepressor of RBPJ and splicing regulator)
- PPP4R3A (protein phosphatase 4 regulatory subunit 3A)
- RPL23 (ribosomal protein L23)
- S100A6 (S100 calcium binding protein A6)
- MED10 (mediator complex subunit 10)
- CD109 (CD109 molecule)
- H3-3B (H3.3 histone B)
- TMBIM6 (transmembrane BAX inhibitor motif containing 6)
- CYLD (CYLD lysine 63 deubiquitinase)
- GPBP1 (GC-rich promoter binding protein 1)
- ARL6IP1 (ARL6 interacting reticulophagy regulator 1)
- SPRED2 (sprouty related EVH1 domain containing 2)
- GNA13 (G protein subunit alpha 13)
- NUCKS1 (nuclear casein kinase and cyclin dependent kinase substrate 1)
- DDX1 (DEAD-box helicase 1)
- PRKRIP1 (PRKR interacting protein 1)
- FRMD6 (FERM domain containing 6)
- SNX9 (sorting nexin 9)
- UPP1 (uridine phosphorylase 1)
- SLC38A2 (solute carrier family 38 member 2)
- SLC2A1 (solute carrier family 2 member 1)
- TMED4 (transmembrane p24 trafficking protein 4)
- ACTN1 (actinin alpha 1)
- CFDP1 (chromatin remodeling protein CFDP1)
- HOMER2 (homer scaffold protein 2)
- TRA2A (transformer 2 alpha homolog)

Decreased expression (100):
IGFBP3, FN1, HSPA5, TIMP3, SERPINE2, CDH13, POTEF, ENO1, PSD3, CALD1, VCL, ZC3HAV1, EXT1, LOX, ACTG1, TNS3, TAX1BP1, MAP1B, TPM4, TMEM158, RAI14, GLIS3, FNDC3B, NAV1, COL5A1,
SEMA5A, DPYD, HSP90AA1, F3, RABGEF1, EGFR, IL6, MAP4, ZSWIM6, TRIO, RRBP1, MACF1, CDK13, SEPTIN7, GRB10, COL1A1, ROBO1, CYP1B1, UTRN, KAZN, HSP90B1, HNRNPA2B1, PLOD2, CANX, ROS1,
GBE1, CLIC4, TPM1, CACNA1C, AHNAK, ABL2, ZMYND8, RBMS3, PTMA, CXCL8, SOD2, PDIA4, FRMD4A, LSAMP, TAS2R14, PICALM, SAMD4A, SBF2, IL6ST, AKT3, CDK6, PTK2, HIBADH, BAZ1B, PRKCA,
AKAP12, TFPI, CEP350, MXI1, AGAP1, ATG7, ABCA1, CALR, KYNU, COL6A1, CALU, CALM2, AAK1, PHACTR4, NBEAL1, ASPH, NABP1, SIPA1L1, ATP2A2, SOX5, CLIP1, NRP1, MYH9, HM13, DST
